# The Core Human Microglia Signature PMID28671693

Organism: Homo sapiens
Source: Enrichr library HDSigDB Human 2021
Set type: gene signatures collected for Huntington's disease research
Resource: https://www.hdinhd.org/

Genes (1051):
A2M, AANAT, ABCB4, ABCC4, ABCC6, ABHD15, ABI3, ACKR2, ACP3, ACP5, ACRBP, ACSM5, ACTL10, ACY3, ADAM28, ADAMTSL4, ADAP2, ADCY7, ADGRE1, ADGRE2, ADGRE4P, ADGRE5, ADGRG1, ADGRG3, ADGRG5,
ADPGK, ADPRH, ADRB2, AGER, AIF1, AIM2, AKNA, ALDH3B1, ALOX5, ALOX5AP, ALPK1, ANGPTL6, ANKRD22, ANKRD44, ANXA9, AOAH, APBB1IP, APOBEC3B, APOBEC3D, APOBEC3F, APOBEC3G, APOBEC3H, APOBR, APOC1, APOC2,
APOC4, ARAP1, ARHGAP15, ARHGAP22, ARHGAP24, ARHGAP25, ARHGAP27, ARHGAP30, ARHGAP4, ARHGAP45, ARHGAP6, ARHGAP9, ARHGDIB, ARHGEF1, ARHGEF19, ARHGEF40, ARID3A, ARID5A, ARL11, ARL5C, ARPC1B, ARRB2, ARRDC5, ASCL2, ASCL4,
ASGR2, ATG16L2, ATP11C, ATP2A3, ATP8B3, ATP8B4, AXL, B3GNT5, B4GALT1, BATF, BATF3, BAZ1A, BCL2A1, BCL2L12, BCL3, BHLHE41, BIK, BIN2, BLNK, BMF, BMP2K, BNC2, BRCA2, BST2, BTBD19,
BTG2, BTK, BTN2A1, BTN2A2, BTN2A3P, C1QA, C1QB, C1QC, C2, C3, C3AR1, C5AR1, C5AR2, C9, CABP4, CACNA2D4, CALCR, CALHM6, CAPG, CAPNS2, CARD11, CARD6, CARD9, CASP1, CASP4,
CASP5, CASP8, CASS4, CATIP, CCDC194, CCDC73, CCDC88B, CCL18, CCL2, CCL20, CCL22, CCL3, CCL3L1, CCL3L3, CCL4, CCL4L1, CCL4L2, CCL8, CCR1, CCR2, CCR5, CCRL2, CD14, CD163, CD180,
CD19, CD1D, CD226, CD300A, CD300C, CD300E, CD300LB, CD300LF, CD302, CD33, CD37, CD4, CD40, CD53, CD5L, CD68, CD69, CD7, CD74, CD80, CD84, CD86, CD93, CDC42BPG, CDCP1,
CDK2, CDKN1A, CDKN2A, CEACAM1, CEACAM21, CEACAM3, CEACAM4, CEACAM5, CEACAM6, CEACAM7, CEBPA, CEBPB, CEBPD, CEBPE, CEP55, CFB, CFD, CGAS, CH25H, CHEK2, CHIT1, CHRNE, CIDEB, CIITA, CIMAP1B,
CIMIP2B, CISH, CKLF, CLDN23, CLDN7, CLEC12A, CLEC2D, CLEC5A, CLEC7A, CLEC9A, CLIC1, CMKLR1, CMTM3, CMTM7, CNPY3, COL6A4P1, COL6A4P2, COL8A2, COLGALT1, COQ2, CORO1A, COTL1, CPA6, CPED1, CPVL,
CRACR2A, CREB3L2, CRISP3, CSF1R, CSF2RA, CSF2RB, CSF3R, CSK, CSTA, CTLA4, CTSC, CTSH, CTSS, CTSZ, CX3CR1, CXCL12, CXCL16, CXCR2, CXCR4, CYBA, CYBB, CYBC1, CYFIP1, CYP19A1, CYP26C1,
CYP2S1, CYSLTR1, CYTH4, CYTIP, CYTL1, DAB2, DAPP1, DDB2, DDX43, DEF6, DENND1C, DENND2D, DENND3, DERL3, DHRS9, DISC1, DLEC1, DOCK11, DOCK2, DOCK8, DOK1, DOK2, DOK3, DPEP2, DSC2,
DTX2, DTX3L, DUOX1, DUOX2, DUSP1, EBI3, EDA2R, EFCAB3, EFNA4, EHBP1L1, EIF4EBP1, ELF1, ELF4, ELK3, ELMO3, ENG, ENGASE, ENPP1, ENPP7, ENTPD1, EPHX3, EPSTI1, ERP27, ESR1, ESRRB,
EVI2B, F2RL1, FAM110A, FAM111A, FAM149A, FAM3B, FAM78A, FBP1, FBXO47, FCER1G, FCGBP, FCGR1A, FCGR1BP, FCGR2A, FCGR2B, FCGR2C, FCGR3A, FCGR3B, FCGRT, FCHSD1, FCMR, FCN1, FCN2, FERMT3, FES,
FFAR2, FFAR3, FGD2, FGD3, FGF20, FGL1, FGL2, FGR, FHOD1, FLI1, FMNL1, FMNL3, FOLR2, FOLR3, FOS, FOSL1, FPR1, FPR2, FPR3, FRRS1, FUOM, FXYD5, FYB1, FZD2, GAB3,
GABRR2, GAL3ST4, GAPT, GBGT1, GBP1, GBP2, GBP3, GBP5, GCNT2, GCSAM, GDPD3, GGTA1, GHRL, GIMAP1, GIMAP4, GIMAP5, GIMAP6, GIMAP7, GIMAP8, GIPC3, GMFG, GMIP, GNA15, GNGT2, GPC2,
GPR132, GPR141, GPR160, GPR183, GPR34, GPR42, GPR65, GPR82, GPR84, GPSM3, GRAP, GRAPL, GRHL3, GRN, GSDMA, GSDMD, GSTM2, GYPC, H1-5, H1-7, H2AC12, H2AC18, H2AC19, H2AC4, H2AC7,
H2AC8, H2BC10, H2BC13, H2BC18, H2BC21, H2BC4, H2BC5, H2BC6, H2BC7, H2BC8, H3C13, H3C14, H3C15, H3C2, HAAO, HACD4, HAMP, HAVCR1, HAVCR2, HCAR2, HCAR3, HCK, HCLS1, HCST, HFE,
HHEX, HK2, HK3, HLA-DMA, HLA-DMB, HLA-DOA, HLA-DQA1, HLA-DQA2, HLA-DQB1, HLA-DQB2, HLA-DRA, HLA-DRB1, HLA-DRB3, HLA-DRB4, HLA-DRB5, HLX, HMOX1, HOXB3, HOXC4, HPGDS, HPSE, HSPA1A, HSPA1B, ICAM1, IER3,
IFI30, IFI44, IFNGR1, IGFLR1, IGSF10, IGSF6, IKBIP, IKBKB, IKBKE, IKZF1, IL10, IL10RA, IL12RB1, IL13RA1, IL15RA, IL16, IL17RA, IL18, IL18BP, IL18RAP, IL1A, IL1B, IL1R2, IL1RN, IL21R,
IL23A, IL27, IL2RG, IL3RA, IL4I1, IL4R, IL6, IL6R, ILDR1, INKA1, INPP5D, IQGAP2, IRAG2, IRAK3, IRF1, IRF5, IRF7, IRF8, IRGM, ITGA5, ITGAL, ITGAM, ITGAX, ITGB2, ITGB3,
ITGB7, ITPR2, ITPRIP, ITPRIPL2, JAK3, JAML, KCNE3, KCNJ5, KCNK13, KCNK6, KCNMB1, KCNN4, KCNQ1, KCTD12, KIFC1, KLHDC7B, KLHL33, KLHL6, KYNU, LAIR1, LAIR2, LAMP3, LAPTM5, LAT2, LCN2,
LCP1, LCP2, LGALS9, LGALS9B, LGALS9C, LHFPL2, LILRA1, LILRA2, LILRA3, LILRA4, LILRA5, LILRA6, LILRB1, LILRB2, LILRB5, LIPC, LIPG, LMNTD2, LOXL3, LPAR2, LPAR5, LPAR6, LPCAT2, LRCH4, LRG1,
LRMDA, LRRC25, LRRC69, LRRK1, LSP1, LST1, LTB4R, LTBP2, LTBR, LTC4S, LTF, LY75, LY75-CD302, LY86, LY96, LYL1, LYN, LYVE1, LYZ, MAF, MAML3, MAN2B1, MAP3K14, MAP3K8, MAP4K1,
MAP7D3, MARCO, MCEMP1, MCM5, MEFV, MEP1A, MERTK, METTL27, MFNG, MFSD6L, MICA, MICAL1, MICB, MILR1, MIR142, MIR146A, MIR17, MIR223, MIR34A, MIR365B, MIS18BP1, MKNK1, MLKL, MLXIPL, MMP14,
MMP2, MMP8, MMP9, MMRN1, MNDA, MOB3C, MORC1, MPEG1, MRC1, MRC2, MS4A14, MS4A4A, MS4A4E, MS4A6A, MS4A6E, MS4A7, MSH5, MSLN, MSR1, MTHFD1L, MTHFD2, MX1, MX2, MYBPC3, MYBPH,
MYCL, MYCLP1, MYD88, MYO1A, MYO1F, MYO1G, MYO7A, MYO9B, MYOF, NABP1, NAGA, NAIP, NAT1, NAT2, NBEAL2, NCF1, NCF1B, NCF1C, NCF2, NCF4, NCKAP1L, NCMAP, NEAT1, NFAM1, NFATC1,
NFATC2, NFKB2, NFKBID, NFKBIZ, NIBAN1, NINJ1, NLRC4, NLRC5, NLRP3, NLRP4, NLRP6, NMI, NOD1, NOD2, NPL, NRROS, NUAK2, NUP62CL, NXF3, OAS1, OAS2, OASL, OLFML2B, OLFML3, OLR1,
OR52K1, OR52K2, OSCAR, OSM, OTULINL, P2RX1, P2RX4, P2RY12, P2RY13, P2RY6, P3H2, PABPC1L, PADI1, PALD1, PARP10, PARP12, PARP14, PARP4, PARP9, PARVG, PATL2, PCDH12, PCED1B, PCP2, PDCD1LG2,
PDGFB, PDPN, PFKFB3, PGGHG, PGM5, PIEZO1, PIGR, PIK3AP1, PIK3CD, PIK3CG, PIK3R5, PIK3R6, PILRB, PIM1, PLA2G4A, PLAC8, PLAU, PLAUR, PLB1, PLBD1, PLCB2, PLCG2, PLD4, PLEK, PLEKHG6,
PLK3, PLSCR1, PLVAP, PLXDC2, PLXNB2, PMAIP1, PMEL, PNP, POU2F2, PPP1R13L, PPP1R15A, PPP1R18, PPP1R3B, PRAM1, PRDM1, PRICKLE3, PRKCD, PRKCH, PRKD3, PROCR, PROX2, PRR15, PRRG4, PSD4, PSG1,
PSG3, PSG4, PSG6, PSG7, PSG8, PSG9, PSTPIP1, PSTPIP2, PTAFR, PTCRA, PTER, PTGER4, PTGIR, PTGS1, PTPN18, PTPN6, PTPN7, PTPRC, PYCARD, PYGL, PYHIN1, RAB20, RAB32, RAB38, RAB3IL1,
RAB42, RAC2, RASAL3, RASGEF1C, RASGRP4, RASSF1, RBM47, RCN3, RCSD1, REEP4, RELT, RGL3, RGS1, RGS10, RGS16, RGS18, RGS19, RHBDF2, RHOH, RIN3, RIPK3, RNASE2, RNASE3, RNASE6, RNASET2,
RNF122, RNF135, RNF166, RNF213, RPGRIP1, RPS6KA1, RREB1, RUBCNL, RUMY1, RUMY2, RUMY3, RUMY4, RUNX1, RUNX2, RUNX3, RYR1, S100A11, S100A8, S100A9, S100Z, SAG, SAMD9L, SAMSN1, SAP25, SAPCD1,
SASH3, SAT1, SBNO2, SCAMP2, SCARF1, SCIMP, SCIN, SECTM1, SELL, SELPLG, SERPINA1, SERPINB1, SERPINB9, SERPINE1, SERPINF2, SFMBT2, SH2B3, SH3BP2, SH3TC1, SHISAL2A, SHKBP1, SIGLEC10, SIGLEC11, SIGLEC14, SIGLEC16,
SIGLEC5, SIGLEC6, SINHCAF, SIPA1, SIRPD, SLA, SLAMF8, SLC11A1, SLC12A7, SLC12A9, SLC15A3, SLC16A13, SLC16A3, SLC16A5, SLC17A9, SLC18A1, SLC1A5, SLC23A3, SLC25A19, SLC29A3, SLC2A5, SLC2A9, SLC37A2, SLC43A3, SLC49A3,
SLC5A9, SLC7A7, SLC8B1, SLC9A9, SLCO2B1, SLFN11, SLFN12, SLFN12L, SLFN13, SMAD6, SMAGP, SMIM35, SNAI3, SNORD32A, SNORD34, SNORD61, SNX20, SOCS1, SOCS6, SOWAHD, SP100, SP110, SP140, SP140L, SPATA13,
SPATC1, SPI1, SPIB, SPINT1, SPN, SPNS3, SPP1, SPTLC3, SQOR, SRGAP2, SRGN, ST14, ST6GAL1, ST8SIA4, STAB1, STAC3, STAG3, STAT5A, STAT6, STEAP3, STING1, STK10, STK32B, STX11, STXBP2,
STYXL2, SUCNR1, SULT1C2, SUSD3, SUSD6, SYK, SYNGR2, SYT6, SYTL3, TAGAP, TAL1, TASL, TBC1D10C, TBX19, TBXAS1, TCIRG1, TENT5A, TEP1, TFEC, TGFB1, TGFBI, TGFBR1, TGFBR2, TGIF2, THEMIS2,
TIFAB, TIMD4, TIPE2, TLE3, TLR1, TLR2, TLR3, TLR5, TLR6, TLR7, TLR8, TMC6, TMC8, TMCO4, TMEM102, TMEM106A, TMEM119, TMEM150B, TMEM154, TMEM156, TMEM176A, TMEM176B, TMEM236, TMEM255B, TMEM273,
TMEM37, TMEM51, TMEM52B, TMEM71, TMEM86A, TMIGD3, TNF, TNFAIP2, TNFAIP3, TNFAIP8, TNFRSF10A, TNFRSF10B, TNFRSF10C, TNFRSF10D, TNFRSF12A, TNFRSF13C, TNFRSF1A, TNFRSF1B, TNFRSF8, TNFSF14, TNFSF8, TNNI2, TOR4A, TP53I11, TP53I13,
TRABD, TRAF3IP3, TREM1, TREM2, TREML1, TREML2, TREML4, TRIB1, TRIM21, TRIM34, TRIM38, TRIM50, TRIM6, TRPC2, TRPV2, TRPV4, TSGA10IP, TSPAN32, TTC7A, TYMP, TYROBP, UBA7, UCP2, UNC13D, UNC93B1,
UPK3A, VAMP8, VASH1, VASP, VAV1, VNN1, VSIG4, VSIR, WAS, WNT5A, XAF1, XIRP1, ZBP1, ZC3H12A, ZC3H12D, ZDHHC19, ZFHX3, ZFP36, ZFP36L1, ZFP36L2, ZMYND15, ZNF217, ZNF467, ZNF469, ZNF710,
ZNF878

Study: PMID:28671693
